Organism: Homo sapiens
Source: Harmonizome dataset NIBR DRUG-seq U2OS MoA Box Gene Expression Profiles
Set type: drug perturbation
Association: gene-drug perturbation associations by differential expression of gene following drug perturbation
Measurement: gene expression by RNA-seq

Increased expression (333):
GPX1, RPS19, S100A6, TMSB10, RPLP1, GSTP1, C19orf33, FDXR, POLR2L, GAST, RPS21, RPLP2, PRDX1, ELOB, TREM2, GPX4, FAU, DCXR, RPL36, PHLDA2, FRG2, RPS4X, SELENOM, LCE1B, ROMO1,
SERPINE1, PHPT1, FTL, RPL12, RPL27A, RPS29, RPS5, OAZ1, SERF2, RPS11, DDTL, RPS27, LCE1E, RPS15, HCFC1R1, TP53I3, RPL27, MZT2A, ISG15, RPL28, RPL38, RPS10, RPL35, RPS18, RPL18A,
PFDN5, NNMT, JPT1, MDK, MZT2B, OST4, UBA52, RPL19, DENND10, TIMP1, PGF, LCE1C, RNASEH2C, EIF4A3, ATOX1, CCN2, CDPF1, S100A2, EEF1D, CCDC85B, NDUFA2, RPS16, NENF, LRATD1, SELENOW,
RPS17, PRDX5, UQCRQ, SERTAD1, UBL5, RPL8, AVPI1, SLC25A21, EGFL7, REXO2, RPL37, RPS2, RPS12, SF3B5, PSME2, CD63, BEX2, HLA-B, GDF7, LAMTOR4, ATP5IF1, MRPL13, SPTAN1, RPS3, S100A10,
NME1-NME2, PTMS, PPDPF, NGFR, NDUFB2, BLVRB, RPS13, NDUFB9, LMNA, PSMB4, COX6B1, NDUFA13, SMPD3, CNFN, MYL9, SH2D4B, LY6E, RPL37A, SSR4, S100A13, HAP1, SNRPD2, GDF15, PRPH2, TPI1,
INSL4, DGAT1, RPS27A, PIDD1, FAM89B, IFI30, RPS20, RPL32, PAGE2B, TUBA4A, SPANXN5, KCNJ10, BOLA2B, TENT5C, ZNF90, BCL7C, COX6A1, RTL5, UBB, NDUFB11, RPL31, TSTD1, AKR1A1, FXYD2, LARP6,
ZNF280A, MT1X, SLC6A8, TUBB2A, SYCE1L, NAA38, LGALS1, GPNMB, C1orf122, SPANXN3, TAF10, NR4A3, RGS2, ZNF488, PTPMT1, PLK3, SPANXB1, CIB1, NXN, RPL26, ANKRA2, COX14, RABAC1, DBI, C5orf46,
RPS28, IER3, PPP1R3C, LAGE3, FSCN1, PNPLA2, RPSA, UQCRH, COX4I1, APRT, SLC25A39, RNASEH2A, NECTIN4, FOSB, SELENBP1, SAC3D1, MLF2, ORMDL2, SH3BGRL3, MAFK, CDKN1C, RPS27L, TMA7, PDE6G, ID3,
CRTAC1, TMEM147, UROD, RPL9, SCO2, HLA-C, ACSS2, TSPYL2, TCEAL7, NIPAL1, ATP5MG, FOXP1, YBX3, SLC52A1, UPP1, LPL, GLS2, ATF3, NBEAL1, GALK1, TXNDC17, COXFA4, KCNF1, RNF152, CCND3,
RPP25L, MAFF, ETHE1, FNIP1, RPL22, CADM2, CRYAB, RPS23, SH3BP4, C11orf24, ATP5MF, IER5L, DNAJA1, TP53INP1, KRT17, RAPGEF3, COX6C, NDRG1, COTL1, RPL30, ATP6V0B, BLOC1S1, PDE4C, RGS16, SKP1,
GUK1, TAGLN, VPS28, TNFRSF10B, ALKBH7, SOD1, COX8A, EGFLAM, RPS8, MAP2K3, CEBPB, RBM38, PLIN5, KRTAP19-5, ALDOC, HLA-A, IFI27L2, LRP10, PRAF2, WWOX, FOLR3, NINJ1, BRINP1, RPS24, NEFL,
GAPDH, PLXDC1, HES7, CHCHD7, MRPL41, FDFT1, HLA-E, MIEN1, NXF1, CRISPLD2, DYNLL2, SDC1, VIPR1, DPM3, NAXE, ADRB2, SULF2, TK1, MUC2, CDK2AP2, TP53RK, NKX3-2, TSPAN11, BEST3, CRABP2,
CEBPA, EFNB1, FRG2C, THUMPD1, ATP5F1E, FST, PSMB3, BBC3, RHOV, RPS3A, RPL39, PLPP5, LURAP1L, IGFBP6, DMBT1, ASL, KITLG, NDUFB10, IFI6, HBA2, F2R, DUSP10, CYSRT1, B3GNT3, LRPAP1,
NIPAL4, RAET1G, BICDL1, LGALS7B, SRRT, IL33R, SPRY2, MCRIP1

Decreased expression (331):
TUBB, ID1, DTYMK, DHRS2, DDX39A, MELK, GNB1L, PCLO, KPNB1, RRM2, SNRPA, SNRPB, CHD4, PPM1G, CDC20, NF2, RUVBL1, CIRBP, MRPL58, RAB32, TMEM94, SERPINH1, MKS1, RPL22L1, KRT75,
MCM6, MAPKAP1, APEX1, NSMCE1, DUS2, PSMD3, CDKN3, TAFA5, RAD23A, DHPS, SLC38A10, RBM14-RBM4, SKA2, SF3B3, PRR11, TIMMDC1, MCM7, ATF4, HSP90AB1, CPNE1, TPM1, PMEPA1, ATP6V1E1, ACTG1, TPX2,
POLR3H, ERI3, CMSS1, BABAM2, CCM2, LAMTOR1, VPS39, GGA3, DNAJC11, TBC1D7, HNRNPD, CCNI, NFYC, MAP4, SRFBP1, CHCHD5, ANP32B, FAF1, EIF3C, CCT3, POLR2J, DNAJA3, KIF5B, HNRNPA2B1, CHURC1-FNTB,
NUDC, MYH9, HPS4, PEF1, HINT2, EIF2S1, NONO, TRIM44, PPP6R2, POLA2, ARMC7, SUV39H1, NCOA1, CDC123, HDDC2, KCNN4, DNPEP, ZNF609, EIF4EBP2, NUCKS1, NAT10, PPP4C, PARD3, PIGU, SUN2,
TMX2, MAGOHB, SMG9, TMSB4X, SERPINB6, TXNRD2, KXD1, KLHDC4, SRSF5, PUS1, SMIM44, SMC4, WDR76, DENR, SDK1, ADNP, MCM3, CDCA4, STEAP3, SEPTIN2, HSD17B4, RPL26L1, FARP1, BIRC5, FARSB,
HSPA8, PCIF1, PRPF4, TCF25, MLH1, EIF6, TRMU, BOD1, GATAD2B, LARP1, CENPB, HNRNPA1, GLI2, TRAPPC9, DCTN2, RAB34, CNDP2, TKFC, RNF187, FADS2, XPO1, RRP1B, TIMM17B, CENPM, VPS72,
PEX14, AAAS, LONP2, NCBP1, INTS14, PLK1, HNRNPK, PES1, STMP1, HM13, MRPL14, HDGF, CCDC25, UBE2L3, WDTC1, SNX17, UNK, SLC39A14, GAS6, DGCR2, CBX1, SLC7A11, ZNF853, C1orf198, CDK4,
ERH, DAND5, HDAC1, DNAJC5, LSM12, CENPH, AFG3L2, TSPAN3, COMMD7, MYBL2, MTHFD1, XPC, SUPT16H, EXT1, DYNLT1, SUPT20H, SRSF2, UBE2V2, CFDP1, POLR3K, KTN1, UQCC2, NRDC, CRELD1, USP5,
EIF4EBP1, ATF6, RFT1, INTS4, ZWINT, DCAF7, SMG5, SEPTIN9, ACTR3, DDX19A, HTATIP2, CAMK2N2, RBMS2, VPS4A, TTL, AP3M1, MRPL37, PGM1, ARPIN-AP3S2, ORC5, HSPBP1, GNB1, HMBS, LONP1, COPS7A,
PRNP, DAZAP1, TMEM109, TRPC4AP, NCOR2, MRPS18B, TAB1, PTMA, STX10, KIF18B, CANT1, KRT18, TUBA1C, BCAT2, SIPA1L1, DNAJC1, NADK2, WASF2, CNOT9, ABCF1, TBC1D22A, CTDSPL, BCL11A, IARS2, AP3D1,
DFFA, RBM3, ARCN1, URM1, PRKCA, ZKSCAN5, CSDE1, ACAD9, PTGES3, SRRM5, RHOA, MED14, KIAA0319L, ILF3, SEC14L1, C15orf61, ARHGEF11, CDKN1B, WDR70, ARPC4-TTLL3, TRAP1, STAU2, SH3RF3, RBFOX2, VRK2,
SUDS3, ALKBH3, NPRL3, MRPL24, SKA1, MED10, RBM10, TXN2, LIMK1, MRPL57, NUBPL, CLASRP, PLOD1, HINT3, NFIB, CNN2, UBE2C, MCRS1, D2HGDH, SEPHS1, CHLSN, WDFY3, LAMA5, GAK, USO1,
RANGAP1, EFR3A, NRM, DAG1, MAK16, HDGFL2, TMEM222, LIMS1, PRMT5, EXOSC7, TMEM18, TBC1D5, MED6, SSRP1, ARHGAP19, MUSK, PRIM1, HNRNPDL, BORA, EWSR1, NUP98, HSPA5, DNAJC8, TEF, RAI14,
SPNS2, GNAI3, NSD2, CDKAL1, SRMS, HSPA4

Set: AC-55-XA97_10uM
Dose=10uM, Brequinar, Dihydroorotate Dehydrogenase (DHODH) Inhibitors targeting DHODH (Novartis, 57030)
Link: https://pubchem.ncbi.nlm.nih.gov/compound/57030
